Organism: Homo sapiens
Source: Harmonizome dataset LINCS L1000 CMAP CRISPR Knockout Consensus Signatures
Set type: gene perturbation
Association: gene-gene associations by differential expression of gene A following perturbation of gene B
Measurement: gene expression by L1000 assay

Increased expression (250):
LSM5, ANOS1, CD93, TCIM, LMO2, IFI27, HSPB8, FGF13, CD36, FABP4, EEF1A2, CADM1, PLIN2, NID1, TSPAN13, SMC1A, LYZ, DNAJA3, NHS, CX3CR1, IFI44, CPE, PDLIM3, CD200, SERPINA1,
SEZ6L2, REEP1, STK10, LGALS13, MYBPC1, XIC, ADGRG2, RET, TRIM14, SPARCL1, PLXNC1, TFF1, CD99, GOLGA8A, DCLK1, HOXC6, HS3ST1, RTN2, ESR1, CXCL14, RNPS1, HSPA1A, UCP2, MEN1, DKK1,
MB, RNASET2, MX2, KLHL41, TENT5A, MS4A6A, PDLIM5, CXCL11, MX1, GREB1, PIP, ST6GALNAC5, ZFPM2, IL13RA2, DHCR7, OAS3, CALML5, COL10A1, HMGCS1, SLC39A6, RUFY3, OLFM1, F2R, DMAC2L, CYP2B6,
WFDC2, NME4, HBB, GALNT6, DNAJC12, GABRE, HOXD1, PRDX2, TFAP2C, NEFH, FILIP1L, TFPI2, WT1, SERPINF1, IGF1, LPCAT1, TLR2, HEY1, GTF2H2B, SPON1, FRZB, LONP2, RAPGEF5, CXCL10, CXCL2,
TAF9B, CA3, HOXB7, MGP, CCNA2, NAAA, ST3GAL6, TSPAN8, NPY1R, TSPAN7, QPCT, LMCD1, MSX1, CD55, GAB2, SPON2, DKK2, GPC3, ADGRF5, MFAP4, TCTA, MTUS1, ADAT1, MXRA5, ARPP19,
ASAP1, IFIT1, IRAK1, DLG5, CHGB, EMP2, AMH, BAD, AIM2, NLGN4X, LY6E, KLF6, MNDA, PTGIS, PCSK1, PART1, RPL10, F13A1, VWF, SLC24A3, NNMT, COL15A1, OBSL1, LAMP5, CST3,
VPS28, VCAM1, PTPN3, NOTCH2NLA, KCNS3, DCTN4, ETS2, CTSH, SRSF1, MYOT, LIMS1, PIK3C2B, TMSB15A, CACNA2D3, SHTN1, GOLGA8H, SMPX, HSD17B7, MSLN, NFIB, RGS5, PLN, MYH2, CNPY3, TIMP1,
ACTN2, GATA6, IL32, CDH5, ARHGAP29, PDE4B, NCALD, AGT, CADPS2, OXTR, ZNF721, SCGB2A1, EDNRB, DLK1, MERTK, RAB32, NR2F2, MYL1, FCGR2A, RHOB, HACD3, BST2, ACTA1, MMP2, GUSBP3,
DPYSL3, ZBTB18, MYL2, HSDL2, PIEZO2, HS2ST1, ADGRG6, LGALS3BP, UBR4, HSPA6, GCH1, KLF5, NFE2L3, DAPK1, RASA4, MTR, DST, CEP15, EPCAM, STXBP6, SOX17, CPB1, RYR1, CLEC2B, IL33,
ENPP1, HYOU1, COX6C, FNBP1, TPM3, HSPA8, ABCA3, CBR3, CSRP3, FHL1, NDNF, PFDN4, PRC1, MAGEA12, ADAMTS1, FOSB, TRIB3, PIGG, AGTPBP1, LCP1, IFI44L, ADAM28, SLC25A6, TNFRSF10B, SACS

Decreased expression (247):
SSBP2, CD9, AOC1, S100A9, CHI3L1, IPO13, LCN2, POU2AF1, MZB1, KRT5, NFATC3, TIMM22, PLBD1, S100A8, MT1X, FGFR3, KRT15, GNAI1, EIF1AY, CD177, EIF5, MT1E, BLNK, CA12, FAIM,
BPGM, OLFM4, FXYD2, ZNF395, CYP1B1, S100A2, LTF, PLPP3, KRT6A, ANPEP, JCHAIN, MAN1C1, FTH1, GALNT1, DDX3Y, XYLT1, LYN, AUTS2, HTRA1, JUP, PDGFRA, IGFBP6, ENC1, TCL1A, TMT1A,
ALDH2, TPSAB1, ANXA1, IGLL1, CLC, NUDT11, FIS1, PRG2, CNTN1, MT1G, ZIC1, ARHGAP22, DIPK1A, KRT6B, FOXC1, MMP12, MMP9, GABRP, MXI1, CDK14, KRT16, VTCN1, LEFTY1, CD79A, ALDOB,
PTK2B, MAL, ALDH6A1, SPINK1, BASP1, H2AC6, PTPRK, SUPV3L1, DPEP1, MT1H, BPI, HK2, ADIRF, STK38, S100A7, KDM5D, FAM3C, BDKRB1, KRT13, BCL7A, BTG1, RPS4Y1, RAP2A, TLK2, MT1F,
NT5E, MT1M, HSD11B2, H1-2, S100A12, CTSZ, FBLN1, SERPINI1, TECR, SLC4A4, VTI1B, AKR1B1, MT1HL1, CD19, PNPLA2, PPP1R3C, PCDH9, STK24, VPREB3, KRT14, CYP4F3, TSPO, ZFP36L1, HLA-DQA1, E2F2,
TNFRSF17, SCPEP1, CST7, CEP70, WDR7, CCN5, CRISP3, VAV3, GBE1, CSF1, CHP1, PI3, CAPG, CD38, SRPK2, MPO, POLR2L, ZNHIT1, CALML3, H2BC12, SPRED2, GADD45A, GFAP, MBNL2, F3,
LHPP, CAPN1, IL1RN, PER2, EYA2, MME, SOX10, PFKL, LTBP1, RGCC, MYB, ADAM9, BBX, TSPAN4, DSG3, HAS1, BAMBI, ADD3, DNAJC2, RASAL1, EPS8L2, PCCB, ARL4D, RHCG, PENK,
GCLC, CHAC1, EREG, CPSF4, ZNF91, NCF1C, PSMF1, ATP6V1F, PIGR, IKBKE, TRIM29, CYP27B1, PLPBP, SND1, CEACAM8, RASGRP1, NDRG1, SMAD7, SOCS2, NFIL3, H2BC5, DEFA4, AKR1C2, EMP1, ATP13A3,
SMURF2, CTSB, CEBPD, CD79B, CALB1, CLCA4, KRAS, ENG, FST, VGLL1, PSEN1, KAT2B, GUCA2A, SFN, SLPI, RCBTB2, MBD2, SNCA, CORO2B, CTNND1, SLC3A1, CPA3, UMOD, WASHC4, ARG1,
ADM, SLC6A12, PIK3CB, ADK, KRT17, CERT1, LTA4H, ALDH3A2, CAB39L, REG1A, PAMR1, MPC2, GLDC, PDE8B, EFEMP1, TPST2, CD82, PRELP, SH3BP1, JAG2, NDUFS7, AK5

Gene set: ETNK1
ethanolamine kinase 1. This gene encodes an ethanolamine kinase, which functions in the first committed step of the phosphatidylethanolamine synthesis pathway. This cytosolic enzyme is specific for ethanolamine and exhibits negligible kinase activity on choline. Alternative splicing results in multiple transcript variants encoding distinct isoforms. [provided by RefSeq, Jul 2008] (NCBI Entrez Gene Database, 55500)
Link: https://ncbi.nlm.nih.gov/gene/55500
